Organism: Homo sapiens
Source: Enrichr library RNAseq Automatic GEO Signatures Human
Set type: genes differentially expressed between conditions of a GEO RNA-seq study

Up-regulated or higher (248):
AARS1, ABTB3, ADM2, AEBP1, AGPAT4, ANGPTL6, ANKRD28, ANKRD42, ANXA1, ANXA2, ANXA6, ARHGAP42, ARHGEF3, ARK2N, ASNS, ATP2B1, ATP6V1B2, ATP9A, B3GALNT2, BAMBI, C11orf96, CARS1, CCDC184, CCDC40, CCDC69,
CCR2, CD1C, CD69, CDK2AP2, CEBPB, CH17-472G23.4, CLIC1, CLTB, CMAHP, CNIH2, COL5A3, CORO1B, CREB3L2, CRELD1, CRELD2, CRIP1, CRIP2, CRY1, CSRNP1, CST7, CTHRC1, CTTN, CXCR3, CYP39A1, DAB2,
DDIT3, DIPK1A, DLX1, DLX2, DNAJB11, DNAJC3, DPF1, EDEM1, EGR3, EIF1, EMP1, ENTPD4, EVI2A, F3, FAM107B, FAM117A, FAM234A, FMOD, FNIP1, FOSB, FOXJ1, FRMD4B, FYN, GARS1, GEM,
GFOD1, GLDC, GNAO1, GPR171, GPT2, GRAMD4, GRB10, H3-3B, HCG27, HDAC9, HERPUD1, HIVEP2, HLA-B, HPCAL4, HSP90B1, HSPA5, HYOU1, IER3, IFITM5, IFRD1, IGFBP3, IL16, IRX3, ITGA6, ITPKB,
JARID2, JDP2, KCNG3, KCNK5, KIAA1614, KSR2, LAX1, LMNA, LMO4, LOXL2, LPIN2, LTB, LZTS1, MANF, MAPRE3, MARS1, MBOAT7, MEF2A, MINDY2, MMP14, MOK, MPP1, MTA3, MTHFD2, MTRNR2L12,
MTRR, MYADM, NAB2, NDFIP1, NEU1, NEU4, NFATC1, NFE2L3, NFKB1, NFKB2, NFKBIA, NFKBID, NLRP6, NMT2, NOG, NPTX2, NR4A1, NR4A3, NUDT4, OSBPL3, OSBPL6, P2RY11, PCK2, PDCD1, PDE4DIP,
PDIA3, PDIA4, PDIA6, PELI1, PGGHG, PHLDB3, PLK3, PLPP1, PMAIP1, POU2AF1, PPAN-P2RY11, PPIB, PPP1R15A, PRAG1, PRKCG, PSAT1, PTGER4, PTPN14, PTPN6, QPCTL, RASGRP1, RELB, RFC5, RFX2, RFX3,
RGCC, RGS2, RHBDD2, RILPL2, RIMS2, RNF24, RORC, RRN3P3, RRP12, S1PR3, SDF2L1, SELENOK, SERINC5, SERPINE1, SESN2, SFXN3, SH2D2A, SIK3, SLA, SLC1A4, SLC25A27, SLC38A2, SLC3A2, SLC5A3, SLC6A9,
SLC7A1, SLC7A11, SLC7A5, SMOX, SNPH, SOCS1, SPAG1, SPRY4, STC2, STRIP1, STUM, SYNE3, SYVN1, TBCEL, TBL1X, TCF7, TESK1, TMEM200B, TMEM243, TMEM267, TMEM50B, TNF, TNS3, TRAC, TRAV18,
TRAV8-4, TRGC2, TSC22D3, TUBE1, UBE2F, ULBP2, VAMP1, VAV3, VEGFA, VLDLR, VSIG10, WHRN, WSB2, XAF1, XBP1, YBX3, ZBTB16, ZDHHC11B, ZEB2, ZFP36L1, ZFPM1, ZMIZ2, ZNF75D

Down-regulated or lower (250):
AAK1, ACAP1, ADAMTS1, ADAMTSL2, ADCY7, ADCYAP1, AKNA, AMOTL2, AMPD3, ANKRD50, ARHGAP27, ARHGAP30, ARHGAP45, ARHGEF11, ARHGEF2, ARID5B, ARL4C, ARRB1, ATP2A3, AURKA, AUTS2, BAHCC1, BCL11B, BCL7A, BIRC5,
BMP2K, BUB1, BUB1B, C14orf119, CACNA1H, CBFA2T3, CCDC112, CCR4, CDCA2, CEBPE, CHRNA3, CHST12, CMPK2, CMTM3, CNN2, CNR2, CREB3L3, CRYBG1, CXXC4, CYTH1, DDIT4, DIAPH1, DLGAP5, DTX1, E2F2,
E2F5, ELOVL4, ENDOD1, EPHA1, ETS2, EVPL, FAM53B, FCHO1, FGFR3, FHIP2A, FHL2, FLI1, FMNL1, FYCO1, GALNT6, GALNT8, GALNT9, GATA3, GFRA1, GIMAP1, GIMAP2, GIMAP6, GIMAP7, GNA15, GNAQ,
GRAMD2A, GRAP, GRAP2, GRK6, GSE1, GTSE1, HDAC7, HES1, HES2, HMGCR, IER2, IFNAR2, IL9R, INSIG1, IRF1, IRF2BP2, ITGA4, ITGAL, KCNA6, KCNH2, KCNK17, KCTD11, KCTD12, KIF20A, KIF23,
KIFC1, KLF13, KLF2, KLHL21, LAIR1, LASP1, LAT, LBR, LDLR, LDLRAD4, LEF1, LIG4, LRFN1, LRRC38, MBP, MGAT4A, MIDEAS, MLC1, MSL2, MT-ATP6, MT-ATP8, MT-CO1, MT-CO2, MT-CO3, MT-CYB,
MT-ND5, MT-ND6, MTATP6P1, MYB, MYC, MYCN, MYO1G, NEIL3, NEU3, NHERF1, NIPAL3, NLRC3, NOL4L, NOTCH1, NOTCH3, NUP50, P2RX5, P2RY8, PELI2, PHF7, PIK3C2B, PIK3R3, PIK3R5, PIKFYVE, PIMREG,
PLCL2, PLEKHF1, PLEKHG2, PLEKHO1, PLK1, PMEPA1, PML, POU3F2, PRDM1, PRKCQ, PSD4, PSRC1, PTP4A2, PTPN3, PVRIG, RAB37, RACGAP1, RAG1, RAG2, RAP1GAP2, RASSF5, RCBTB2, RCSD1, RGPD1, RGPD2,
RGS14, RHOF, RHOG, RHOH, RHOU, RIPOR2, RNF144A, RNF44, RORB, RP11-777B9.5, RUNX2, RXRA, S1PR1, SACK1F, SAMSN1, SASH3, SATB1, SBK1, SELPLG, SESN3, SETD1B, SH3BP5, SH3TC1, SIT1, SLC40A1,
SLCO3A1, SOX4, SPAG5, SPTBN1, SPTBN2, SQLE, SRSF8, SSBP3, ST8SIA4, STAT5A, STK17A, SYK, TAL1, TBC1D10C, TCF20, TESPA1, TGFBRAP1, THEMIS, THY1, TLE1, TLE3, TMC8, TMEM131L, TNFAIP3, TNFAIP8,
TNFRSF4, TNFRSF8, TNIK, TNRC6C, TOP2A, TPX2, TRAF3IP3, TRARG1, TRIB2, TSHR, TSPAN14, TTK, TTYH2, TWNK, TXNIP, UBTF, UCK2, URB2, VANGL1, VAV1, ZBTB2, ZC3HAV1, ZNF101, ZNF521, ZNRF1

Gene list: Calcium Level Underlines Inducible GSE90718 2
Study: GSE90718
